Set: Perturb_8293_KD_SUPV3L1_SRP013565
Species: Homo sapiens
Database: Harmonizome dataset PerturbAtlas Signatures of Differentially Expressed Genes for Gene Perturbations
Description: KD perturbation targeting SUPV3L1 in hepatoblastoma cell HepG2 cell line (Study accession: SRP013565) (PerturbAtlas)
Set type: gene perturbation
Association: gene-gene perturbation associations by differential expression of gene A following perturbation of gene B
Measurement: gene expression by RNA-seq

Increased expression (100):
- LTB4R2 (leukotriene B4 receptor 2)
- OR2I1 (olfactory receptor family 2 subfamily I member 1 (gene/pseudogene))
- YIF1B (Yip1 interacting factor homolog B, membrane trafficking protein)
- MRNIP (MRN complex interacting protein)
- TUBA1C (tubulin alpha 1c)
- LDLRAD2 (low density lipoprotein receptor class A domain containing 2)
- ACTN4 (actinin alpha 4)
- CPM (carboxypeptidase M)
- ZNHIT2 (zinc finger HIT-type containing 2)
- SIVA1 (SIVA1 apoptosis inducing factor)
- FAM228B (family with sequence similarity 228 member B)
- KRR1 (KRR1 small subunit processome component)
- KIF5A (kinesin family member 5A)
- TRO (trophinin)
- SARM1 (sterile alpha and TIR motif containing 1)
- CTSA (cathepsin A)
- CTNS (cystinosin, lysosomal cystine transporter)
- PCSK7 (proprotein convertase subtilisin/kexin type 7)
- PGF (placental growth factor)
- USP24 (ubiquitin specific peptidase 24)
- DCAF6 (DDB1 and CUL4 associated factor 6)
- UQCC3 (ubiquinol-cytochrome c reductase complex assembly factor 3)
- GDF9 (growth differentiation factor 9)
- CYREN (cell cycle regulator of NHEJ)
- C1orf159 (chromosome 1 open reading frame 159)
- WBP1L (WW domain binding protein 1 like)
- C14orf93 (chromosome 14 open reading frame 93)
- USP37 (ubiquitin specific peptidase 37)
- BCAN (brevican)
- CERT1 (ceramide transporter 1)
- RGL4 (ral guanine nucleotide dissociation stimulator like 4)
- FOXH1 (forkhead box H1)
- NUDT3 (nudix hydrolase 3)
- LECT2 (leukocyte cell derived chemotaxin 2)
- PLTP (phospholipid transfer protein)
- DBH (dopamine beta-hydroxylase)
- PLLP (plasmolipin)
- TYW1 (tRNA-yW synthesizing protein 1 homolog)
- TNNI1 (troponin I1, slow skeletal type)
- CTSB (cathepsin B)
- MMP24OS (MMP24 opposite strand)
- RNF157 (ring finger protein 157)
- OIT3 (oncoprotein induced transcript 3)
- POLR2L (RNA polymerase II, I and III subunit L)
- MARS1 (methionyl-tRNA synthetase 1)
- CSKMT (citrate synthase lysine methyltransferase)
- CEP83 (centrosomal protein 83)
- MALSU1 (mitochondrial assembly of ribosomal large subunit 1)
- BRI3 (brain protein I3)
- HSD17B1 (hydroxysteroid 17-beta dehydrogenase 1)
- EPHA1 (EPH receptor A1)
- ASH2L (ASH2 like, histone lysine methyltransferase complex subunit)
- MMP24 (matrix metallopeptidase 24)
- SNIP1 (Smad nuclear interacting protein 1)
- RPL10 (ribosomal protein L10)
- ELMOD3 (ELMO domain containing 3)
- CRIP3 (cysteine rich protein 3)
- TMEM184A (transmembrane protein 184A)
- FEN1 (flap structure-specific endonuclease 1)
- LAMTOR4 (late endosomal/lysosomal adaptor, MAPK and MTOR activator 4)
- CYSTM1 (cysteine rich transmembrane module containing 1)
- HFE (homeostatic iron regulator)
- GNAL (G protein subunit alpha L)
- TMEM186 (transmembrane protein 186)
- KCP (kielin cysteine rich BMP regulator)
- GANC (glucosidase alpha, neutral C)
- GREP1 (glycine rich extracellular protein 1)
- DMGDH (dimethylglycine dehydrogenase)
- DEPP1 (DEPP autophagy regulator 1)
- DSE (dermatan sulfate epimerase)
- SNAI3 (snail family transcriptional repressor 3)
- MDH2 (malate dehydrogenase 2)
- FSIP1 (fibrous sheath interacting protein 1)
- ITGA2B (integrin subunit alpha 2b)
- COG5 (component of oligomeric golgi complex 5)
- KMO (kynurenine 3-monooxygenase)
- DENND1C (DENN domain containing 1C)
- ELF3 (E74 like ETS transcription factor 3)
- JMJD8 (jumonji domain containing 8)
- FBXL19 (F-box and leucine rich repeat protein 19)
- TFB1M (transcription factor B1, mitochondrial)
- SMIM19 (small integral membrane protein 19)
- PLA2G6 (phospholipase A2 group VI)
- THAP11 (THAP domain containing 11)
- MCM3AP (minichromosome maintenance complex component 3 associated protein)
- CROCC2 (ciliary rootlet coiled-coil, rootletin family member 2)
- PRICKLE3 (prickle planar cell polarity protein 3)
- TRRAP (transformation/transcription domain associated protein)
- LSAMP (limbic system associated membrane protein)
- SLC29A2 (solute carrier family 29 member 2)
- DTNA (dystrobrevin alpha)
- FAHD1 (FAH domain containing oxaloacetate decarboxylase 1)
- PFKFB2 (6-phosphofructo-2-kinase/fructose-2,6-biphosphatase 2)
- FAAP20 (FA core complex associated protein 20)
- LBX2 (ladybird homeobox 2)
- TAF10 (TATA-box binding protein associated factor 10)
- DYNLT4 (dynein light chain Tctex-type 4)
- ADSS1 (adenylosuccinate synthase 1)
- ZACN (zinc activated ion channel)
- CACNA1A (calcium voltage-gated channel subunit alpha1 A)

Decreased expression (100):
PNN, ANP32B, CSNK1D, LRRC41, UQCC6, SRSF11, TRIM59, EXOSC9, POLG, HPS3, SRFBP1, TFPI, HEPACAM, LCORL, ITFG2, APOB, PEG10, ATP5F1E, PRSS23, FANCD2OS, MATCAP2, GPS2, ZNF276, ATP6V1C2, DIS3,
FAM149B1, CANX, APLP2, KLC1, ERCC1, HSPA5, NT5DC4, BMP6, PMCH, DHX8, LUC7L3, PMEL, EIF6, LRRC59, PHYKPL, CLBA1, KIF7, PTMA, CLCC1, ENOSF1, RPL11, MAP4K4, ACAT2, LDHA, MAX,
HNRNPA3, PDIA4, HNRNPH1, LOC122455342, HSPD1, SH3D19, PEG3, RUVBL1, SRR, NUCLEOLIN, RMND5B, CCDC107, HSP90AB1, ZBTB25, RPL7, SNX22, ACTMAP, SET, HNRNPA2B1, C6orf89, ENO3, NR2C2, COX20, NOSTRIN, ADCY3,
PLOD2, ARHGEF39, KAZN, GSE1, C11orf58, CCL15, NASP, PKM, TRIM14, RSPH9, PPIG, DEK, EEF2KMT, STAB1, DCLRE1C, LHFPL5, DYNC1LI2, TIAM2, DNASE1, PAQR4, TPR, PTMS, RPAIN, SUMO1, GNB3
